Organism: Homo sapiens
Source: Harmonizome dataset CMAP Signatures of Differentially Expressed Genes for Small Molecules
Set type: small molecule perturbation
Association: gene-small molecule associations by differential expression of gene following small molecule perturbation
Measurement: gene expression by microarray

Increased expression (100):
ABCA2 ADGRG2 ADGRL1 AHCYL2 AK1 AP2B1 ARID3B BAHCC1 BAIAP2 BMP4 BOLA1 C2orf68 CACNA1H CBX6 CDK3 CHEK2 CHML COMMD4 CORO1B CRLF1 CSPP1 CUL4B DGAT1 DHX34 DYNC2H1
E2F4 EPHA2 ERAP1 FADS3 FBXO31 FKBP10 FLOT1 FTSJ1 GAMT GMPR GOSR2 GPR137 GRK3 HDAC11 HEYL HLA-J IDUA IKBKE ING1 JAG1 KDM4A KIAA0319L KPNA5 LMF1 LMNB1
MAPK7 MID1 NFKB2 NTRK2 NYNRIN PATJ PDLIM7 PHC1 PLK4 POLD4 POLL POMT2 POU4F1 PRKACA PRKRIP1 QTGAL RAB3GAP1 RABL3 RAD54L2 RARA RARS1 RASSF1 RPL10L S100A11 SFXN3
SIRT3 SLC67A1-AS SLC6A6 SNHG3 SNX1 SRC STAT5B STK16 STX7 TBC1D17 TSPAN3 TTLL1 UBOX5 USP36 WDR45 WDR59 ZBTB1 ZBTB44 ZBTB48 ZER1 ZFTRAF1 ZNF324 ZNF428 ZNF75D ZNF862

Decreased expression (98):
ABLIM3, ASH1L, B4GALNT1, BATF, C5, CEPT1, CERT1, CHKB, CLCN5, CLUHP3, CRYBG3, CSTA, CUL9, DAPP1, DCAF16, DDX6, DNAJC3, DRC8, EIF2S3, FAM53B, FBXW12, FCF1, FER, FICD, FLJ22184,
FLVCR2, FNDC3B, GARRE1, GATC, GINS4, GIT1, GNL3LP1, H2AC11, H2AC14, H4C3, HAUS2, HELLS, HMOX1, INCENP, INPPL1, IRF2BP1, LDAF1, LMBR1L, LOC100287590, LOC730101, LSM14B, MAGT1, MANSC1, MAPKBP1, MED18,
METTL16, MFSD11, MICAL1, MITF, NDE1, NFAT5, NPIPB15, NR1D2, P3H1, PARD6A, PLA2G3, POLH, POLR1B, PRKAB2, PTER, PTK6, RIBC2, RNF2, SIX1, SLC16A6, SLC16A7, SLC26A2, SLC38A1, SLC38A12, SMAD5,
SMG1, SOX12, SPIN1, STT3A, SUV39H2, SUZ12P1, SYMPK, TEAD1, TGFBRAP1, TIPRL, TMEM260, TMEM62, TRIM66, UGCG, USB1, VPS39, WDR76, WWC2, ZBTB22, ZBTB38, ZNF205, ZNF331, ZNF573

Gene set: adiphenine-1709
